Gene list: BRD-K05870596_XMD-1499_HA1E_24_h_1.11_um
Species: Homo sapiens
Database: Harmonizome dataset LINCS L1000 CMAP Signatures of Differentially Expressed Genes for Small Molecules
Set type: small molecule perturbation
Association: gene-small molecule associations by differential expression of gene following small molecule perturbation
Measurement: gene expression by L1000 assay

Increased expression (33):
1060P11.3 ACAT1 AK1 AQP3 ASNS AUTS2 BAD CEACAM5 CHAC1 DACH1 FAR2 FBP1 FHL1 GDF15 GSTP1 ID1 KLF4 NGRN NUPR1 PHGDH PIP PSAT1 PYCR1 QPCT RPS4Y1
SERPINB6 SFTPB SLC4A4 SORBS2 SSBP2 TMEM45A TMEM47 VCAN

Decreased expression (46):
ADAMDEC1, ATG3, BST2, CADM1, CD200, CELSR2, CHN1, COL11A1, CRABP1, CRELD2, CXCL10, CYCS, DLK1, DUSP5, FLNA, GBP2, GNAI1, GPRC5B, HCFC1R1, HEPH, IGFBP5, IQGAP1, ISG15, JUND, KCNN4,
KLK10, KLK11, KLK6, KLK8, LAMP1, LGALS3BP, MDFIC, NRCAM, PEG10, PLIN2, PTBP1, PTCH1, SCG2, SPON1, SST, STAR, TNS3, TRD, TRIB2, TSPAN7, ZFP36L2
